# ESPN

Organism: Homo sapiens
Source: Harmonizome dataset CM4AI KOLF21J CRISPRi Gene Perturbation Atlas
Set type: gene perturbation
Association: gene-gene perturbation associations by differential expression of gene A following perturbation of gene B
Measurement: gene expression by RNA-seq

espin. This gene encodes a multifunctional actin-bundling protein. It plays a major role in regulating the organization, dimensions, dynamics, and signaling capacities of the actin filament-rich, microvillus-type specializations that mediate sensory transduction in various mechanosensory and chemosensory cells. Mutations in this gene are associated with autosomal recessive neurosensory deafness, and autosomal dominant sensorineural deafness without vestibular involvement. [provided by RefSeq, Nov 2009] (NCBI Entrez Gene Database, 83715)

Increased expression (223):
IL23A, CYP2J2, RNASEL, MYL10, TDRD1, HPGD, NOTUM, SV2C, MT1H, GRIA2, NUP88, VWC2, NKTR, ZBBX, APOBEC3G, ACTA1, TBX6, CD48, ANXA9, FRMPD2, SPAG4, SLC26A4, FNDC7, ZCCHC18, FCRLB,
NME8, GPX2, COL9A2, CSP2, SLC6A20, ZNF442, PSMB10, RNPS1, PPBP, VEZT, LTBP3, EDAR, C5orf58, MAG, TRIM11, C10orf67, NR1I3, OR2A42, CATSPER1, CD160, GATA3, IDO2, TEX13A, RAB11FIP1, CYP2A13,
CD19, PTX3, TAS2R31, FPR1, ADGRE3, CES3, SRL, GPR75, IL11RA, ADAT3, IFT74, SLC26A7, IDH2, LIPC, IFIT2, KLRK1, SLC6A4, LIPJ, OR2A25, GNL2, C1orf216, MS4A4E, THSD8, PTH1R, PCDHGA9,
SOHLH1, AANAT, CD300LF, ALX4, PNLIPRP1, ADGRG3, DUSP8, FRG2C, ELFN2, NFIX, SINHCAF, ANKRD42-DT, MAP3K4-AS1, SYT15B, CTXND1, H4C14, SMIM35, CPHXL, TERB1, WDR97, KASH5, CEACAM1, MYH13, NEURL3, CTNNBL1,
GJD2, PRR18, C1QL2, SLC9A6, RNF113B, ZNF24, TLR2, NHLRC4, OR2A14, GPR132, BEST3, PXDC1, RPS5, USP43, PROC, PDCD6IP, RAB3B, CFC1, IMPG1, ARMCX5-GPRASP2, SYT11, UGT2A1, SCRT2, SERPINE3, UPF3A,
BAIAP3, PCDHGB4, CSNK1A1, ZBTB35, GAGE10, NOG, RNF112, EFCAB9, GSTT2B, PHYHIP, PCF11, KMO, MSANTD1, NTAN1, IL10RA, DMRTC2, SLC28A1, ABCD2, SLC51B, FSTL3, C18orf54, ALOX15B, CPSF4L, KLF2, CALHM2,
LGALS12, IGBP1, SERPINB3, CASQ2, OPALIN, ADAM12, SFTA2, SYT9, KRR1, BHLHA15, EXOSC10, CD27, HSD17B6, DRD4, THNSL1, P2RX1, NTF4, ZNF596, PTH2R, SIGLEC15, B4GALNT3, DLX5, PTPN13, MMP10, BHLHE22,
SLC16A8, OLIG1, MEI1, XKR9, CC2D2B, ADAD2, TRIM73, C11orf87, BIRC7, RAPSN, SLC16A1, CACNA1C, PGBDF, ERN2, CCNB3, RRAD, C8orf48, SH2D7, CCL5, HBA1, PDE7B, SLC22A13, BAAT, LRRC10B, TNS4,
METTL21C, FXYD2, CD22, PRDX1, MAP4K4, KIF19, LPA, ZNF396, CDCP2, DNAH8, PCDHGA11, RAVER2, RPS6KA4, KCNIP2, CRIP1, TCP11, S100A5, NPIPA7, RFX6, MRC1, IKZF3, CHRNB2, TCN1

Decreased expression (97):
- FBXL14 (F-box and leucine rich repeat protein 14)
- FRRS1L (ferric chelate reductase 1 like)
- ZNF599 (zinc finger protein 599)
- SLF1 (SMC5/6 complex localization factor 1)
- C10orf95 (chromosome 10 open reading frame 95)
- SLC2A10 (solute carrier family 2 member 10)
- RGL2 (ral guanine nucleotide dissociation stimulator like 2)
- APOBEC3B (apolipoprotein B mRNA editing enzyme catalytic subunit 3B)
- INSC (INSC spindle orientation adaptor protein)
- TEP1 (telomerase associated protein 1)
- MAOB (monoamine oxidase B)
- STRA6 (signaling receptor and transporter of retinol STRA6)
- RASSF1 (Ras association domain family member 1)
- COQ6 (coenzyme Q6, monooxygenase)
- IRAG1 (inositol 1,4,5-triphosphate receptor associated 1)
- GLDN (gliomedin)
- SF1 (splicing factor 1)
- MICAL2 (microtubule associated monooxygenase, calponin and LIM domain containing 2)
- SLC7A6 (solute carrier family 7 member 6)
- TM9SF3 (transmembrane 9 superfamily member 3)
- SOX7 (SRY-box transcription factor 7)
- C1orf53 (chromosome 1 open reading frame 53)
- MYO7A (myosin VIIA)
- GRHL2 (grainyhead like transcription factor 2)
- SACK1E (scaffolding CK1 anchoring protein E)
- FGF23 (fibroblast growth factor 23)
- ARHGEF10 (Rho guanine nucleotide exchange factor 10)
- SGK3 (serum/glucocorticoid regulated kinase family member 3)
- FAM86B1 (family with sequence similarity 86 member B1 (gene/pseudogene))
- GABRA5 (gamma-aminobutyric acid type A receptor subunit alpha5)
- TCL1A (TCL1 family AKT coactivator A)
- CPT1B (carnitine palmitoyltransferase 1B)
- RASSF10 (Ras association domain family member 10)
- DHDH (dihydrodiol dehydrogenase)
- ZDHHC19 (zDHHC palmitoyltransferase 19)
- MTNR1A (melatonin receptor 1A)
- ZCRB1 (zinc finger CCHC-type and RNA binding motif containing 1)
- GRAMD2B (GRAM domain containing 2B)
- RAB5IF (RAB5 interacting factor)
- NTMT2 (N-terminal Xaa-Pro-Lys N-methyltransferase 2)
- TEKTIP1 (tektin bundle interacting protein 1)
- STPG4 (sperm-tail PG-rich repeat containing 4)
- H2BW2 (H2B.W histone 2)
- SMIM43 (small integral membrane protein 43)
- APLP2 (amyloid beta precursor like protein 2)
- MYH2 (myosin heavy chain 2)
- SEPHS1 (selenophosphate synthetase 1)
- PYDC1 (pyrin domain containing 1)
- INO80C (INO80 complex subunit C)
- MFSD2B (MFSD2 lysolipid transporter B, sphingolipid)
- SLC22A25 (solute carrier family 22 member 25)
- NHSL1 (NHS like 1)
- SETX (senataxin)
- BEST2 (bestrophin 2)
- NGEF (neuronal guanine nucleotide exchange factor)
- TMEM278 (transmembrane protein 278)
- DDIT3 (DNA damage inducible transcript 3)
- APELA (apelin receptor early endogenous ligand)
- PRMT2 (protein arginine methyltransferase 2)
- NPHS1 (NPHS1 adhesion molecule, nephrin)
- BAIAP2L2 (BAR/IMD domain containing adaptor protein 2 like 2)
- NOX4 (NADPH oxidase 4)
- CLDN34 (claudin 34)
- TOB2 (transducer of ERBB2, 2)
- TMEM74B (transmembrane protein 74B)
- PCDHGA5 (protocadherin gamma subfamily A, 5)
- CCDC184 (coiled-coil domain containing 184)
- C22orf31 (chromosome 22 open reading frame 31)
- DNPH1 (2'-deoxynucleoside 5'-phosphate N-hydrolase 1)
- RBPJL (recombination signal binding protein for immunoglobulin kappa J region like)
- C16orf46 (chromosome 16 open reading frame 46)
- GNMT (glycine N-methyltransferase)
- DAW1 (dynein assembly factor with WD repeats 1)
- TEAD1 (TEA domain transcription factor 1)
- IFRD1 (interferon related developmental regulator 1)
- C17orf107 (chromosome 17 open reading frame 107)
- MRPS24 (mitochondrial ribosomal protein S24)
- PDCD2 (programmed cell death 2)
- GPR176 (G protein-coupled receptor 176)
- LOXL1 (lysyl oxidase like 1)
- MICU2 (mitochondrial calcium uptake 2)
- ZNF891 (zinc finger protein 891)
- SULT6B1 (sulfotransferase family 6B member 1)
- TRNT1 (tRNA nucleotidyl transferase 1)
- NPIPA5 (nuclear pore complex interacting protein family member A5)
- FABP12 (fatty acid binding protein 12)
- DENR (density regulated re-initiation and release factor)
- PADI3 (peptidyl arginine deiminase 3)
- PAOX (polyamine oxidase)
- ADIRF (adipogenesis regulatory factor)
- STARD5 (StAR related lipid transfer domain containing 5)
- DEFB134 (defensin beta 134)
- ITPKB (inositol-trisphosphate 3-kinase B)
- TRPM3 (transient receptor potential cation channel subfamily M member 3)
- PLEKHH2 (pleckstrin homology, MyTH4 and FERM domain containing H2)
- DNAJB7 (DnaJ heat shock protein family (Hsp40) member B7)
- TSC22D3 (TSC22 domain family member 3)
